# BBS10

Organism: Homo sapiens
Source: CM4AI KOLF21J CRISPRi Gene Perturbation Atlas, Harmonizome

Up-regulated genes (245):
ACAP2, ACSF2, ACTN1, AGMAT, AGR2, AHSG, AJM1, AKR1C8, AKTIP, ALG10B, ALG12, ANXA1, AQP7, ARL13A, ARMC12, ASB4, ASGR2, ATR, ATXN2, AWAT1, BIRC3, BMP8B, BTNL2, C3AR1, CASS4,
CBFA2T3, CCNP, CD22, CD52, CFAP99, CFHR3, CIMAP1D, CLDN34, CLEC14A, CLIP4, CLSPN, CMPK2, COBLL1, COMMD8, COX8C, CPLX1, CSAG3, CTDSPL, CXCL13, CXCL2, CYP2C19, CYP4X1, DAW1, DIPK1C, DNAL4,
DOK7, DUSP13B, DUSP9, ELAVL4, ELOVL3, EMP1, ENTPD2, EQTN, EVI2A, F2RL2, FAM216B, FAM228A, FAM78A, FBXO39, FBXO41, FBXO47, FCER2, FETUB, FGFBP1, FMO1, GALK2, GBP3, GGN, GIPC3, GJA5,
GLRX, GOLGA6A, GOLGA8H, GOLGA8M, GPR101, GPR83, GRIP1, GSC2, GUCY2D, H2BC3, H3-7, H4C15, HBZ, HELZ2, HES4, HHIP, HIGD2B, HLA-DMB, HMGCLL1, HTR1B, HYAL1, ICAM2, IFI16, IGF1, ITGA7,
ITIH2, ITPKA, IZUMO4, KCNJ9, KCNMB1, KCNU1, KIAA1210, KIF2B, KLC3, KLHL41, LAMA1, LARP4, LCN9, LMNTD2, LPO, LRRC14, LRRC46, LRRC74A, LSM7, LYNX1, MDGA1, MEIG1, MEOX1, MISP3, MLANA,
MMP10, MRGPRF, MRO, MROH5, MSANTD1, MSANTD2, MSX1, MYMK, MYOCOS, NAT2, NEUROD2, NFATC4, NIM1K, NINL, NOL8, NOPCHAP1, NPAS4, NRSN1, NSG2, NT5C1A, NT5DC4, OR11A1, OR13G1, OR1B1, OR1F1,
OTOF, OXCT2, PABPC1L, PAPOLB, PARVG, PCDHB7, PCGF6, PCYOX1, PF4, PIGB, PIGZ, PKDREJ, PKP2, PLCH2, PLEKHA3, PLEKHA6, PLK5, PRAP1, PRDM12, PRPS1, PRR18, PTGER1, PVRIG, RAD51AP2, RASL11B,
REP15, RET, RGPD3, RGPD5, RIC3, RILPL1, RIMBP2, RIPPLY3, RNF227, RNF4, ROM1, ROPN1, ROPN1B, RSPH10B2, RTP4, RUNX3, SBSN, SCRT1, SDR42E2, SELP, SH3TC1, SHISAL2A, SKOR1, SLC1A4, SLC25A34,
SLC39A12, SLC39A5, SLC68A1, SLC6A4, SLITRK1, SMIM22, SMYD1, SPAG4, SPAM1, SPHKAP, SPMAP2L, SPNS2, SPPL2B, SYNE3, TAF9B, TBC1D10C, TBX6, TCP11L2, TDRD10, TEKT5, TET3, TMEM106A, TMEM276-ZFTRAF1, TPSB2, TRAPPC3,
TREML1, TRHR, TRIM42, TTLL11, UBE2L5, UBXN7, USP12, USP2, VCPKMT, VTCN1, WARS1, WDTC1, WFDC9, WNT4, YLPM1, ZDHHC8, ZFAND1, ZIC4, ZNF839, ZNF843
